# LJP005 HS578T 24H-TG-101348-10

Organism: Homo sapiens
Source: Enrichr library LINCS L1000 Chem Pert
Set type: genes differentially expressed after treatment with a drug or compound
Resource: https://clue.io/

Up-regulated or higher (125):
- ENO2 (enolase 2)
- SYNE3 (spectrin repeat containing nuclear envelope family member 3)
- RRAGD (Ras related GTP binding D)
- MYH10 (myosin heavy chain 10)
- YPEL5 (yippee like 5)
- HMGCS1 (3-hydroxy-3-methylglutaryl-CoA synthase 1)
- NDRG1 (N-myc downstream regulated 1)
- CHI3L1 (chitinase 3 like 1)
- CPE (carboxypeptidase E)
- SFRP4 (secreted frizzled related protein 4)
- DCN (decorin)
- GPC3 (glypican 3)
- CYP51A1 (cytochrome P450 family 51 subfamily A member 1)
- NEU1 (neuraminidase 1)
- HMGCR (3-hydroxy-3-methylglutaryl-CoA reductase)
- INSIG1 (insulin induced gene 1)
- ZNF331 (zinc finger protein 331)
- HOMER1 (homer scaffold protein 1)
- HMOX1 (heme oxygenase 1)
- SOD2 (superoxide dismutase 2)
- MDFIC (MyoD family inhibitor domain containing)
- FAM8A1 (family with sequence similarity 8 member A1)
- MAPKAPK2 (MAPK activated protein kinase 2)
- NQO1 (NAD(P)H quinone dehydrogenase 1)
- SC5D (sterol-C5-desaturase)
- NTS (neurotensin)
- PDZK1IP1 (PDZK1 interacting protein 1)
- AKR1C3 (aldo-keto reductase family 1 member C3)
- PLEKHB1 (pleckstrin homology domain containing B1)
- CDKN1A (cyclin dependent kinase inhibitor 1A)
- MOSPD1 (motile sperm domain containing 1)
- ROBO1 (roundabout guidance receptor 1)
- IKZF1 (IKAROS family zinc finger 1)
- SQSTM1 (sequestosome 1)
- ABHD4 (abhydrolase domain containing 4, N-acyl phospholipase B)
- JUND (JunD proto-oncogene, AP-1 transcription factor subunit)
- BTG2 (BTG anti-proliferation factor 2)
- ASPN (asporin)
- IDI1 (isopentenyl-diphosphate delta isomerase 1)
- PIK3R3 (phosphoinositide-3-kinase regulatory subunit 3)
- SQLE (squalene epoxidase)
- CLGN (calmegin)
- SULT1C2 (sulfotransferase family 1C member 2)
- IDUA (alpha-L-iduronidase)
- ARAP2 (ArfGAP with RhoGAP domain, ankyrin repeat and PH domain 2)
- MMP3 (matrix metallopeptidase 3)
- PEG3 (paternally expressed 3)
- LRRN3 (leucine rich repeat neuronal 3)
- ANK2 (ankyrin 2)
- GPNMB (glycoprotein nmb)
- TSC22D3 (TSC22 domain family member 3)
- LAGE3 (L antigen family member 3)
- H2AC6 (H2A clustered histone 6)
- HLA-DQA1 (major histocompatibility complex, class II, DQ alpha 1)
- LCN2 (lipocalin 2)
- RUNX1 (RUNX family transcription factor 1)
- LSS (lanosterol synthase)
- ERBB4 (erb-b2 receptor tyrosine kinase 4)
- MAN1A1 (mannosidase alpha class 1A member 1)
- COL11A1 (collagen type XI alpha 1 chain)
- CD55 (CD55 molecule (Cromer blood group))
- PCSK1N (proprotein convertase subtilisin/kexin type 1 inhibitor)
- AGT (angiotensinogen)
- ATP2B1 (ATPase plasma membrane Ca2+ transporting 1)
- EGR1 (early growth response 1)
- TM7SF2 (transmembrane 7 superfamily member 2)
- PTPRG (protein tyrosine phosphatase receptor type G)
- HECA (HECA ribonucleoprotein granule regulator)
- MSMO1 (methylsterol monooxygenase 1)
- NQO2 (N-ribosyldihydronicotinamide:quinone dehydrogenase 2)
- SAT1 (spermidine/spermine N1-acetyltransferase 1)
- MAN2A1 (mannosidase alpha class 2A member 1)
- FABP4 (fatty acid binding protein 4)
- NHERF1 (NHERF family PDZ scaffold protein 1)
- CCDC69 (coiled-coil domain containing 69)
- TMSB15A (thymosin beta 15A)
- ASCL1 (achaete-scute family bHLH transcription factor 1)
- SH3BP5 (SH3 domain binding protein 5)
- CCL20 (C-C motif chemokine ligand 20)
- SULT1A1 (sulfotransferase family 1A member 1)
- STC1 (stanniocalcin 1)
- ATM (ATM serine/threonine kinase)
- STK26 (serine/threonine kinase 26)
- PLS1 (plastin 1)
- SLC25A14 (solute carrier family 25 member 14)
- ADRB2 (adrenoceptor beta 2)
- HP (haptoglobin)
- CACNA2D2 (calcium voltage-gated channel auxiliary subunit alpha2delta 2)
- ZNF91 (zinc finger protein 91)
- NR4A2 (nuclear receptor subfamily 4 group A member 2)
- EZR (ezrin)
- FDFT1 (farnesyl-diphosphate farnesyltransferase 1)
- KLHL21 (kelch like family member 21)
- EPCAM (epithelial cell adhesion molecule)
- DHCR24 (24-dehydrocholesterol reductase)
- SERPINB1 (serpin family B member 1)
- CALCRL (calcitonin receptor like receptor)
- TPP1 (tripeptidyl peptidase 1)
- DHCR7 (7-dehydrocholesterol reductase)
- SULT1A2 (sulfotransferase family 1A member 2)
- QPRT (quinolinate phosphoribosyltransferase)
- REEP1 (receptor accessory protein 1)
- CPA3 (carboxypeptidase A3)
- FDPS (farnesyl diphosphate synthase)
- SCD (stearoyl-CoA desaturase)
- PRKAR2B (protein kinase cAMP-dependent type II regulatory subunit beta)
- H1-2 (H1.2 linker histone, cluster member)
- BCL11A (BCL11 transcription factor A)
- FZD7 (frizzled class receptor 7)
- CCNG2 (cyclin G2)
- FAM117A (family with sequence similarity 117 member A)
- TRPS1 (transcriptional repressor GATA binding 1)
- TTC39A (tetratricopeptide repeat domain 39A)
- SPON1 (spondin 1)
- IGFBP5 (insulin like growth factor binding protein 5)
- CYFIP2 (cytoplasmic FMR1 interacting protein 2)
- AKR1C1 (aldo-keto reductase family 1 member C1)
- FTH1 (ferritin heavy chain 1)
- TMT1A (thiol methyltransferase 1A)
- WIPI1 (WD repeat domain, phosphoinositide interacting 1)
- H2BC12 (H2B clustered histone 12)
- ASS1 (argininosuccinate synthase 1)
- AKR1C2 (aldo-keto reductase family 1 member C2)
- WDR19 (WD repeat domain 19)
- SOX4 (SRY-box transcription factor 4)

Down-regulated or lower (135):
ACTN1 AKAP7 ALDH1A1 ANXA1 ARHGDIB AURKA AXL BASP1 CALD1 CCN1 CCNA2 CCNB2 CCND1 CD69 CD81 CDC25A CDC42 CDC42EP3 CDH2 CDK1 CDKN2C CHEK2 CKS1B COL4A1 COL4A2
COL5A1 CRYBG1 CSE1L CSRP1 CSTA CTPS1 CXCL10 CXCL9 DKK1 DLK1 DOCK10 EIF4EBP1 EIF5A ESPL1 FGFR2 FHL2 FOSL1 FOXM1 FSTL1 GABRP GBP1 GINS1 GLIPR1 GNE HMGB1
HOXA10 HOXB7 IGF1 IGF2BP3 IGFBP2 IGFBP3 IGFBP4 IGFBP7 IGHD IGLJ3 IL1RN KCNMA1 KIF18B KRT13 KRT14 KRT15 KRT17 KRT5 KRT7 KRT81 LDHB LOC388796 MAFF MARCKS MCM5
MELK MICALL1 MLLT11 MMP7 NET1 NETO2 NR2F2 NT5E NUP62 PACSIN2 PDGFA PDLIM2 PFKP PHLDA1 PLAC8 PLK1 POLE2 PPDPF PPP1R3C PRSS23 PRSS3 RAD23B RGS5 RPS4Y1 RRM2
S100A2 SDC4 SERPINB2 SERPINE1 SLC16A3 SLPI SMAGP SMC4 SORBS2 SORBS3 SPARC SPATS2L SRGN STAT1 SUV39H1 SYNM TACSTD2 TCN1 TGFB1I1 TMEM176A TMEM176B TOP2A TP53 TPM1 TPX2
TRIP13 TSPAN4 TUBB TYMS UAP1 UBE2C XBP1 YWHAH ZWINT ZYX
